Set: CPC006 A549 6H-bo2 (inhibits rad51)-40.0
Species: Homo sapiens
Database: Enrichr library LINCS L1000 Chem Pert
Set type: genes differentially expressed after treatment with a drug or compound
Resource: https://clue.io/

Up-regulated or higher (79):
- ABCA4 (ATP binding cassette subfamily A member 4)
- ACAA2 (acetyl-CoA acyltransferase 2)
- ADCYAP1 (adenylate cyclase activating polypeptide 1)
- AGL (amylo-alpha-1,6-glucosidase and 4-alpha-glucanotransferase)
- AICDA (activation induced cytidine deaminase)
- AKR1C2 (aldo-keto reductase family 1 member C2)
- AQP1 (aquaporin 1 (Colton blood group))
- ARID1A (AT-rich interaction domain 1A)
- ATF2 (activating transcription factor 2)
- ATP2A3 (ATPase sarcoplasmic/endoplasmic reticulum Ca2+ transporting 3)
- ATP2B1 (ATPase plasma membrane Ca2+ transporting 1)
- ATP2C1 (ATPase secretory pathway Ca2+ transporting 1)
- ATRAID (all-trans retinoic acid induced differentiation factor)
- AURKA (aurora kinase A)
- B9D2 (B9 domain containing 2)
- BASP1 (brain abundant membrane attached signal protein 1)
- BAX (BCL2 associated X, apoptosis regulator)
- BIRC2 (baculoviral IAP repeat containing 2)
- C5 (complement C5)
- CACYBP (calcyclin binding protein)
- CAPN7 (calpain 7)
- CAPRIN1 (cell cycle associated protein 1)
- CASP10 (caspase 10)
- CCL25 (C-C motif chemokine ligand 25)
- CCR3 (C-C motif chemokine receptor 3)
- CCR9 (C-C motif chemokine receptor 9)
- CD33 (CD33 molecule)
- CDH3 (cadherin 3)
- CEP76 (centrosomal protein 76)
- CFH (complement factor H)
- COCH (cochlin)
- COL1A1 (collagen type I alpha 1 chain)
- DDX52 (DExD-box helicase 52)
- DICER1 (dicer 1, ribonuclease III)
- DIMT1 (DIM1 rRNA methyltransferase and ribosome maturation factor)
- DLEC1 (DLEC1 cilia and flagella associated protein)
- DNMT3L (DNA methyltransferase 3 like)
- EGFR (epidermal growth factor receptor)
- EIF4G3 (eukaryotic translation initiation factor 4 gamma 3)
- ERC2 (ELKS/RAB6-interacting/CAST family member 2)
- ETHE1 (ETHE1 persulfide dioxygenase)
- FAM149B1 (family with sequence similarity 149 member B1)
- FBXO24 (F-box protein 24)
- FOXC2 (forkhead box C2)
- FOXJ1 (forkhead box J1)
- GRN (granulin precursor)
- GTF2H3 (general transcription factor IIH subunit 3)
- GULP1 (GULP PTB domain containing engulfment adaptor 1)
- HAUS5 (HAUS augmin like complex subunit 5)
- HEMK1 (HemK methyltransferase 1, mitochondrial release factors N(5)-glutamine)
- HEY2 (hes related family bHLH transcription factor with YRPW motif 2)
- HFE (homeostatic iron regulator)
- HIGD1B (HIG1 hypoxia inducible domain family member 1B)
- HSP90B1 (heat shock protein 90 beta family member 1)
- HSPH1 (heat shock protein family H (Hsp110) member 1)
- HTR5A (5-hydroxytryptamine receptor 5A)
- IGHM (immunoglobulin heavy constant mu)
- KIAA0753 (KIAA0753)
- KIF5C (kinesin family member 5C)
- KLHL21 (kelch like family member 21)
- MELK (maternal embryonic leucine zipper kinase)
- MPC2 (mitochondrial pyruvate carrier 2)
- NAXD (NAD(P)HX dehydratase)
- NOTCH1 (notch receptor 1)
- NPY (neuropeptide Y)
- NQO2 (N-ribosyldihydronicotinamide:quinone dehydrogenase 2)
- NRSN2 (neurensin 2)
- PHGDH (phosphoglycerate dehydrogenase)
- PLXNA1 (plexin A1)
- PTK2B (protein tyrosine kinase 2 beta)
- SIKE1 (suppressor of IKBKE 1)
- SLC38A7 (solute carrier family 38 member 7)
- SLC3A2 (solute carrier family 3 member 2)
- SSTR3 (somatostatin receptor 3)
- UBE2C (ubiquitin conjugating enzyme E2 C)
- ZNF586 (zinc finger protein 586)
- ZNHIT2 (zinc finger HIT-type containing 2)
- ZWINT (ZW10 interacting kinetochore protein)
- ZXDB (zinc finger X-linked duplicated B)

Down-regulated or lower (44):
- ADAMTS7 (ADAM metallopeptidase with thrombospondin type 1 motif 7)
- AHNAK (AHNAK nucleoprotein)
- AMDHD2 (amidohydrolase domain containing 2)
- ANGPT2 (angiopoietin 2)
- ARHGAP25 (Rho GTPase activating protein 25)
- ARMC9 (armadillo repeat containing 9)
- ASGR1 (asialoglycoprotein receptor 1)
- BBS4 (Bardet-Biedl syndrome 4)
- BRD3OS (BRD3 opposite strand)
- BZW1 (basic leucine zipper and W2 domains 1)
- CABIN1 (calcineurin binding protein 1)
- CACNA1I (calcium voltage-gated channel subunit alpha1 I)
- CALU (calumenin)
- CD320 (CD320 molecule)
- CD58 (CD58 molecule)
- CHD8 (chromodomain helicase DNA binding protein 8)
- CTRB2 (chymotrypsinogen B2)
- CTTN (cortactin)
- DPF2 (double PHD fingers 2)
- EHMT1 (euchromatic histone lysine methyltransferase 1)
- ETF1 (eukaryotic translation termination factor 1)
- FKBP4 (FKBP prolyl isomerase 4)
- GFPT1 (glutamine--fructose-6-phosphate transaminase 1)
- GTF2E2 (general transcription factor IIE subunit 2)
- HADHA (hydroxyacyl-CoA dehydrogenase trifunctional multienzyme complex subunit alpha)
- HLA-DMA (major histocompatibility complex, class II, DM alpha)
- HRH3 (histamine receptor H3)
- IMPG1 (interphotoreceptor matrix proteoglycan 1)
- KCTD5 (potassium channel tetramerization domain containing 5)
- LDAH (lipid droplet associated hydrolase)
- LDB3 (LIM domain binding 3)
- LINC01565 (long independently transcribed non-coding RNA 1565)
- LMAN1 (lectin, mannose binding 1)
- OXCT1 (3-oxoacid CoA-transferase 1)
- PGAP4 (post-GPI attachment to proteins GalNAc transferase 4)
- SATB1 (SATB homeobox 1)
- SEC23A (SEC23 homolog A, COPII component)
- SNTB2 (syntrophin beta 2)
- TAPBPL (TAP binding protein like)
- TIAM1 (TIAM Rac1 associated GEF 1)
- TUBB6 (tubulin beta 6 class V)
- WDR83OS (WD repeat domain 83 opposite strand)
- XBP1 (X-box binding protein 1)
- ZNF10 (zinc finger protein 10)
